CDK5RAP1
Homo sapiens, Harmonizome dataset CM4AI KOLF21J CRISPRi Gene Perturbation Atlas

CDK5 regulatory subunit associated protein 1. This gene encodes a regulator of cyclin-dependent kinase 5 activity. This protein has also been reported to modify RNA by adding a methylthio-group and may thus have a dual function as an RNA methylthiotransferase and as an inhibitor of cyclin-dependent kinase 5 activity. Alternative splicing results in multiple transcript variants that encode different isoforms. [provided by RefSeq, May 2013] (NCBI Entrez Gene Database, 51654)

Set type: gene perturbation
Association: gene-gene perturbation associations by differential expression of gene A following perturbation of gene B
Measurement: gene expression by RNA-seq

Increased expression (253):
SLC6A1, PDZD7, CXorf65, GJB1, LMO1, FOXR1, SLC22A13, SIGLEC1, TUBB8, GYPB, GPR22, SPINT3, ZBTB42, RASSF10, HES3, SLC6A2, SLC5A1, CDH5, MS4A4E, ENTHD1, SPAM1, OR52A5, TXNDC8, ZEB2, GLUD2,
PCDHB6, TRIM77, SLC9C2, TSHZ1, MRC1, MYL5, NMUR1, SLC22A6, CFAP54, PNLDC1, CLCF1, EMCN, LEP, NPR3, PGBD4, SULT6B1, PRDM15, GFI1, CXCL2, ADAMTSL5, GMFG, UBA7, RLN1, MISP, HBD,
MMP20, FAM216B, ACOT12, ZC2HC1B, CATSPERH, PLAAT4, FAM240B, H3-5, VSIR, BORCS5, NCBP3, H1-1, GIPC3, FOXN4, SLC2A7, IFIT1B, CCDC163, PLPP4, SPATA46, SCPPPQ1, SPATA31F3, DNAAF19, KIF1C-AS1, REELD1, RHEX,
SMIM31, LHFPL7, CFAP299, UBE2L5, KLF18, ADRB3, PRDM7, RHOXF2, DNMT3L, CPNE5, SLC22A16, NRN1, SIX6, LOC124906892, HRH4, FAM90A26, IL4I1, PDE6A, FCGR2A, CATSPERD, NR1I3, MROH5, ABCB11, ALG10B, CDKN2A,
INSRR, OR2L2, ESR1, MYH13, GZMM, GOLGA7B, LRIT1, NYAP2, ACADL, PAGE4, HSPA1L, NAA20, CDHR5, UGT2B15, HPX, TDRD10, FAM177B, MAB21L3, TRIM55, CCDC27, PCDHGA1, FAM222B, CPSF4L, CAV1, APOH,
APOB, KCNK4, OR56A4, EXTL1, GPR12, DQX1, EFCAB12, BTNL9, CXCR2, VWA3A, RRH, MAGEL2, SERPINB8, PLA2G2C, KCNA1, KCNA7, PCDHAC2, MEIS1, LAMB4, LMX1B, GOLGA8N, LRRC24, FLRT3, PRSS33, KCNN4,
TEKT2, RGCC, ZCCHC12, LRRK2, KLK7, KLK6, CHRNA6, UTS2B, IL9R, ZC3H12D, MZB1, GPRC5D, POPDC2, PRAP1, CD8A, NUTM2D, OR56B1, PATE1, USP17L2, CDCP2, SNTN, XCR1, LOXL4, ICAM5, FRMPD1,
ABRA, ADRA1B, BIN2, HTR4, YY2, RPS29, TCTN2, PTH2R, SLC5A5, ZBTB17, FOXP4, CMTM3, TRIM44, RPS8, C2orf81, SGCZ, ZNF554, PPP2R2B, VMAC, TP73, EDA, SRSF2, KCNF1, ZNF217, PLCXD3,
SCG2, ZNF133, CHN1, PDE8B, RPP21, HNRNPH1, SHOC1, UGT3A1, SLC37A3, DNAH11, ASH1L, IL34, SLC10A3, INPP5D, POT1, MIGA2, ATG10, NEU1, NSA2, MON2, NAV2, IDH3A, HMGB2, PKM, FER,
ZDHHC15, FAM178B, B9D2, BTBD2, CACNA2D1, NDFIP1, VEGFA, ANKS1B, ARB2A, GABBR1, EXTL2, ECSCR, CHRNA4, ASPN, WDR44, HLA-DOA, BABAM2, SERF1A, ANXA4, GALNT7, SLC39A1, SYNJ2BP, CPT1C, ARMC1, SUPT16H,
ZHX2, ARHGAP28, FARSB

Decreased expression (122):
NR1D1, LRWD1, AKAP17A, C19orf84, GBGT1, NOL6, CCNL1, CPTP, CCDC177, MCOLN3, TP53TG5, TIMM10, CRTC2, OLFML2B, MYLK3, PLXNA2, TUBB4B, MRPL12, NRG2, ADA2, CLDN1, SLC39A3, SLC4A3, OSBPL7, PIK3R1,
CYP2B6, SRI, CFAP141, CIITA, ZNF225, NPSR1, NPIPA6, LMNTD1, DUSP8, ACTA1, ZSWIM5, ERVFRD-1, TUBA4B, ISM2, HSH2D, CNNM4, ABCC3, CFAP74, CTRL, BTC, OR10A2, BRINP2, KCNRG, ADAM12, ADAM20,
PLCD4, UBXN10, ACAN, SMIM18, SULT1C4, PCDHA13, CLRN1, GPR179, GCNT3, CCDC170, PTPMT1, EXOSC9, RPUSD4, SEC14L6, DPYSL4, ARMC10, PHEX, COG1, PFDN5, PDS5A, GPATCH4, TSEN15, SCML1, DNAH5, SPECC1,
PPCS, CCDC200, ZNF518A, PPP2R3B, YIPF3, POLR2F, BCAT1, NPIPB4, MCM6, PGAM1, TMEM132B, RBM11, SOX30, KLHL17, PACS1, MRPS23, ALDOA, TRIM61, IL17RC, SLC5A12, TFB1M, TMEM158, DEK, ATP5MC3, BDH1,
FBXO9, DRC2, PKDCC, PTPRR, MTMR7, ACTL6A, LTV1, ANO2, EFEMP2, EXOSC4, IL18, TTC23L, ARL11, LEF1, ZNF383, RHBDD2, LANCL1, ELP5, STAT5B, POLR1B, FUCA1, CD63
